# BC-03-OQ01_0.1uM

Organism: Homo sapiens
Source: Harmonizome dataset NIBR DRUG-seq U2OS MoA Box Gene Expression Profiles
Set type: drug perturbation
Association: gene-drug perturbation associations by differential expression of gene following drug perturbation
Measurement: gene expression by RNA-seq

Dose=0.1uM, C.I. Natural Red 20, Apoptosis Inducers;Drugs Acting on Chemokine Receptors;Non-Steroidal Antiinflammatory Drugs;Angiogenesis Inhibitors;TNF Expression Inhibitors targeting PKM (Novartis, 5208)

Increased expression (8):
- CCT7 (chaperonin containing TCP1 subunit 7)
- DHRS2 (dehydrogenase/reductase 2)
- DAD1 (defender against cell death 1)
- NT5DC2 (5'-nucleotidase domain containing 2)
- NONO (non-POU domain containing octamer binding)
- PLAC8 (placenta associated 8)
- RNASEK (ribonuclease K)
- CISD1 (CDGSH iron sulfur domain 1)

Link: https://pubchem.ncbi.nlm.nih.gov/compound/5208
